# CTD-3018O17.3-ASO_G0269834_AD_02-DEGs

Organism: Homo sapiens
Source: Enrichr library FANTOM6 lncRNA KD DEGs
Set type: genes differentially expressed after knockdown, knockout, mutation or overexpression of the named gene
Resource: https://fantom.gsc.riken.jp/6/

Up-regulated or higher (19):
ABRACL, ADGRL4, ARPC1A, CCN3, F3, FABP4, FABP5, GLUL, KRTAP1-5, LCE2A, MMP1, MMP3, MRPL35, MT1E, MT1F, MT1L, MT2A, POLR3G, TFPI2

Down-regulated or lower (38):
AMPH, ANKS3, CDCA7L, CDKL1, COL15A1, CRYBG3, DNM1, DOCK10, DTNB, EEF2, EHMT1, GGT7, GUSBP11, HADHB, IPO13, LIN7A, MAP3K20, NDUFS7, PCNX1, PGAP1, PHC3, POR, PRRT2, PTCH1, RADIL,
RPL3, SLC45A4, SLC9A7, SNORD43, TFB1M, TMLHE, TP53BP1, TRANK1, TTC13, USP13, WNT2B, ZMYM4, ZNF528-AS1
